Gene list: CPC011 VCAP 24H-desloratadine-10.0
Species: Homo sapiens
Database: Enrichr library LINCS L1000 Chem Pert
Set type: genes differentially expressed after treatment with a drug or compound
Resource: https://clue.io/

Up-regulated or higher (30):
ADH5, ARHGAP28, ATP9A, AURKA, BABAM2, BAX, CA12, CDC42EP1, CDK10, CDK2, CHRDL1, CLPX, CORO1A, CPNE6, CTBP2, DENND2D, DNAJC9, FERMT2, FOXG1, GNB1, GNB5, HNRNPA3, IFNA2, MSH6, NOTCH1,
NPRL3, POP4, PTGES, REEP5, RETREG2

Down-regulated or lower (14):
- AKT1 (AKT serine/threonine kinase 1)
- BMAL1 (basic helix-loop-helix ARNT like 1)
- CACNA1I (calcium voltage-gated channel subunit alpha1 I)
- EFHD1 (EF-hand domain family member D1)
- FAM135A (family with sequence similarity 135 member A)
- IGF2R (insulin like growth factor 2 receptor)
- IGFBP1 (insulin like growth factor binding protein 1)
- IL27RA (interleukin 27 receptor subunit alpha)
- LSM14A (LSM14A mRNA processing body assembly factor)
- NPAS2 (neuronal PAS domain protein 2)
- PDIA4 (protein disulfide isomerase family A member 4)
- TRPM3 (transient receptor potential cation channel subfamily M member 3)
- TSKU (tsukushi, small leucine rich proteoglycan)
- TXNRD1 (thioredoxin reductase 1)
